# CRCGN014_HEPG2_3H:K24

Organism: Homo sapiens
Source: Harmonizome dataset Carcinogenome Chemical Perturbation Carcinogenicity Signatures
Set type: small molecule perturbation
Association: gene-small molecule perturbation associations by differential expression of gene following small molecule perturbation
Measurement: gene expression by L1000 assay

UnTrt perturbation at 3 h in HEPG2 (Carcinogenome)

Increased expression (24):
- CXCL2 (C-X-C motif chemokine ligand 2)
- CYCS (cytochrome c, somatic)
- CLPX (caseinolytic mitochondrial matrix peptidase chaperone subunit X)
- RRS1 (regulator of ribosome synthesis 1)
- MAMLD1 (mastermind like domain containing 1)
- RPL39L (ribosomal protein L39 like)
- ABCC5 (ATP binding cassette subfamily C member 5)
- ADRB2 (adrenoceptor beta 2)
- LPAR2 (lysophosphatidic acid receptor 2)
- SKIC8 (SKI8 subunit of superkiller complex)
- UBQLN2 (ubiquilin 2)
- MLLT11 (MLLT11 transcription factor 7 cofactor)
- CHN1 (chimerin 1)
- P4HTM (prolyl 4-hydroxylase, transmembrane)
- STIMATE (STIM activating enhancer)
- COPS7A (COP9 signalosome subunit 7A)
- MAP7 (microtubule associated protein 7)
- CEMIP2 (cell migration inducing hyaluronidase 2)
- SFTPB (surfactant protein B)
- CNPY3 (canopy FGF signaling regulator 3)
- NENF (neudesin neurotrophic factor)
- ZNF589 (zinc finger protein 589)
- C5 (complement C5)
- SLC27A3 (solute carrier family 27 member 3)

Decreased expression (20):
PLK1 CCNB2 TLR4 TLCD3A TARBP1 IARS2 BPHL TSEN2 MRPS2 CDC20 CASP7 PCNA EIF5 HERPUD1 LDHD RRP12 CDT1 CDC25B DNTTIP2 DUSP11
